Ropivacaine (hydrochloride monohydrate)_SHP-77
Homo sapiens, Harmonizome dataset Tahoe Therapeutics Tahoe 100M Perturbation Atlas

Ropivacaine (hydrochloride monohydrate) perturbation in SHP-77 cell line (Tahoe Therapeutics)

Set type: drug perturbation
Association: gene-drug perturbation associations by differential expression of gene following drug perturbation
Measurement: gene expression by RNA-seq

Increased expression (100):
PDE10A, UBC, SET, MYH9, ENO1, TPM3, CTNNA1, DNAJC5, NR3C1, FAT1, ELL2, NAMPT, RPS27A, DGKD, SLC7A2, HSP90AB1, PCBP2, AUTS2, TNKS, EEF2, DSCAM, SFPQ, NCOA1, JUN, LIFR,
XPO1, LOC112694756, GRB10, DUSP4, SFMBT2, ATP2B1, ICE1, ASPH, SNAP25, TENT5A, UBAC2, KDM5C, NAP1L1, PPME1, STRN3, AHR, NBAS, TBL1XR1, PDZD8, AQR, TBCD, TOX, RNGTT, RIOK3, RAP2A,
PSME4, MIDEAS, CLEC16A, PCBP3, SIN3A, ZMYM2, HMGB3, SINHCAF, TMX4, STX16, ZDHHC20, RPL3, CAMTA1, PAIP1, ANP32A, WRN, YTHDC1, WAC, NCOR2, APLP2, EGLN1, GABRB3, DYRK1A, NUMA1, PRRC2A,
USP34, CHCHD3, ANP32B, CCNY, GCN1, VPS41, TM9SF3, PALS2, TOP1, ROCK2, ANKRD36C, PIP5K1A, TNFAIP3, PTK2, SPTBN1, NFKBIZ, LIN7A, PRCC, MYH10, ANLN, ANKRD28, VGLL4, NSUN2, CHD1, FOXP2

Decreased expression (100):
- PTMA (prothymosin alpha)
- CALCA (calcitonin related polypeptide alpha)
- NRG1 (neuregulin 1)
- HSP90AA1 (heat shock protein 90 alpha family class A member 1)
- GPC6 (glypican 6)
- NKAIN2 (sodium/potassium transporting ATPase interacting 2)
- RPS6 (ribosomal protein S6)
- RPS21 (ribosomal protein S21)
- HSP90B1 (heat shock protein 90 beta family member 1)
- KCNB2 (potassium voltage-gated channel subfamily B member 2)
- KCND2 (potassium voltage-gated channel subfamily D member 2)
- RPS8 (ribosomal protein S8)
- NDRG1 (N-myc downstream regulated 1)
- IFI6 (interferon alpha inducible protein 6)
- IGFBP5 (insulin like growth factor binding protein 5)
- ESRRG (estrogen related receptor gamma)
- ACTG1 (actin gamma 1)
- NCKAP5 (NCK associated protein 5)
- GPC5 (glypican 5)
- PTCHD4 (patched domain containing 4)
- ROBO1 (roundabout guidance receptor 1)
- SCG2 (secretogranin II)
- RPS25 (ribosomal protein S25)
- SMYD3 (SET and MYND domain containing 3)
- MAP1B (microtubule associated protein 1B)
- CACNA1A (calcium voltage-gated channel subunit alpha1 A)
- RPL31 (ribosomal protein L31)
- RPL11 (ribosomal protein L11)
- TSHZ2 (teashirt zinc finger homeobox 2)
- RPL37A (ribosomal protein L37a)
- EGR1 (early growth response 1)
- TENM1 (teneurin transmembrane protein 1)
- ISG15 (ISG15 ubiquitin like modifier)
- SNTG1 (syntrophin gamma 1)
- S100A9 (S100 calcium binding protein A9)
- SYT1 (synaptotagmin 1)
- IGFBP2 (insulin like growth factor binding protein 2)
- FTL (ferritin light chain)
- RPL38 (ribosomal protein L38)
- STXBP5 (syntaxin binding protein 5)
- ADGRL2 (adhesion G protein-coupled receptor L2)
- MYCBP2 (MYC binding protein 2)
- ATP5F1E (ATP synthase F1 subunit epsilon)
- GNL3L (G protein nucleolar 3 like)
- GRIK1 (glutamate ionotropic receptor kainate type subunit 1)
- ZSWIM6 (zinc finger SWIM-type containing 6)
- CACNA1D (calcium voltage-gated channel subunit alpha1 D)
- RPL34 (ribosomal protein L34)
- LSAMP (limbic system associated membrane protein)
- DTNA (dystrobrevin alpha)
- ASH1L (ASH1 like histone lysine methyltransferase)
- RPLP1 (ribosomal protein lateral stalk subunit P1)
- RPS23 (ribosomal protein S23)
- ADARB2 (adenosine deaminase RNA specific B2 (inactive))
- KPNB1 (karyopherin subunit beta 1)
- HSPD1 (heat shock protein family D (Hsp60) member 1)
- RPL26 (ribosomal protein L26)
- RPS19 (ribosomal protein S19)
- RNF213 (ring finger protein 213)
- RORA (RAR related orphan receptor A)
- RPS27 (ribosomal protein S27)
- GAPDH (glyceraldehyde-3-phosphate dehydrogenase)
- RAD51B (RAD51 paralog B)
- RPL37 (ribosomal protein L37)
- PDE4B (phosphodiesterase 4B)
- STAT1 (signal transducer and activator of transcription 1)
- GNAS (GNAS complex locus)
- FGF14 (fibroblast growth factor 14)
- GNG4 (G protein subunit gamma 4)
- RPS15 (ribosomal protein S15)
- CHGA (chromogranin A)
- YWHAZ (tyrosine 3-monooxygenase/tryptophan 5-monooxygenase activation protein zeta)
- RPL35A (ribosomal protein L35a)
- NALF1 (NALCN channel auxiliary factor 1)
- GBE1 (1,4-alpha-glucan branching enzyme 1)
- SEZ6L2 (seizure related 6 homolog like 2)
- EIF5B (eukaryotic translation initiation factor 5B)
- MKI67 (marker of proliferation Ki-67)
- CPE (carboxypeptidase E)
- COX4I1 (cytochrome c oxidase subunit 4I1)
- ST18 (ST18 C2H2C-type zinc finger transcription factor)
- PSMA7 (proteasome 20S subunit alpha 7)
- ZNF804A (zinc finger protein 804A)
- RERE (arginine-glutamic acid dipeptide repeats)
- RPS29 (ribosomal protein S29)
- ATP5F1B (ATP synthase F1 subunit beta)
- AP1S3 (adaptor related protein complex 1 subunit sigma 3)
- CACNA2D1 (calcium voltage-gated channel auxiliary subunit alpha2delta 1)
- RPL8 (ribosomal protein L8)
- PITPNM2 (phosphatidylinositol transfer protein membrane associated 2)
- RPL36AL (ribosomal protein L36a like)
- SASH1 (SAM and SH3 domain containing 1)
- PITPNC1 (phosphatidylinositol transfer protein cytoplasmic 1)
- ZBTB20 (zinc finger and BTB domain containing 20)
- CHCHD2 (coiled-coil-helix-coiled-coil-helix domain containing 2)
- NCOR1 (nuclear receptor corepressor 1)
- PABPC1 (poly(A) binding protein cytoplasmic 1)
- ALCAM (activated leukocyte cell adhesion molecule)
- PEG10 (paternally expressed 10)
- CELF1 (CUGBP Elav-like family member 1)
